Organism: Homo sapiens
Source: Harmonizome dataset LINCS L1000 CMAP Chemical Perturbation Consensus Signatures
Set type: small molecule perturbation
Association: gene-small molecule associations by differential expression of gene following small molecule perturbation
Measurement: gene expression by L1000 assay

Increased expression (8):
- SPRED2 (sprouty related EVH1 domain containing 2)
- NR2F1 (nuclear receptor subfamily 2 group F member 1)
- PLSCR3 (phospholipid scramblase 3)
- ITGB1 (integrin subunit beta 1)
- THNSL2 (threonine synthase like 2)
- EWSR1 (EWS RNA binding protein 1)
- RAB13 (RAB13, member RAS oncogene family)
- PDGFD (platelet derived growth factor D)

Decreased expression (8):
VPS28, ANXA3, CITED2, OSBPL3, NFATC3, AAK1, NUDT9, CSGALNACT1

Gene list: BRD-K66975912
